Organism: Homo sapiens
Source: Enrichr library LINCS L1000 Chem Pert
Set type: genes differentially expressed after treatment with a drug or compound
Resource: https://clue.io/

Up-regulated or higher (52):
ODR4, ADRA1A, GNG5, TLCD3A, CCDC59, ODAD2, NPM1, NRIP3, NR0B1, BAP1, APOC4, HTR5A, LCK, C11orf71, LAP3, NMT1, ELP3, TAF1A, GNAS, ATP6V1F, P4HA2, ASB8, CYP2A7, NOTCH1, OGFRL1,
CAPN9, EI24, RAB27A, ATOSB, VWA7, BNIP3, ENPP1, IL16, PTPN22, RAD50, DIPK1A, TFDP2, APOE, OLFML2B, FAM234B, PRCP, KCNMA1, MIS18A, PSMG1, GNAI3, AK2, IGHM, CCND2, NUDT21, NR0B2,
FBXO9, ASGR2

Down-regulated or lower (42):
ATP2A3 AMIGO2 NOC2L CDR1 ALX3 GAR1 TNFRSF21 CLDN7 MTCL1 ELAVL1 ATP6V1D GRIN1 CYP1A1 ACTG1 EPHB1 EFHD1 NPRL2 CRTAP TPD52L2 RUVBL1 TACC2 ADGRE3 ZNF232 RPAP1 ARL3
ARHGAP25 RSRP1 POP4 CD247 AMMECR1 HLA-DMA ALDH6A1 CHL1 ATP6V1C1 KDSR PCM1 HFE UBE3C FMO2 ACSBG1 FAM120A BMAL1

Gene list: CPC014 A375 6H-s1120-10.0
